Ataluren_Hs 766T
Homo sapiens, Harmonizome dataset Tahoe Therapeutics Tahoe 100M Perturbation Atlas

Ataluren perturbation in Hs 766T cell line (Tahoe Therapeutics)

Set type: drug perturbation
Association: gene-drug perturbation associations by differential expression of gene following drug perturbation
Measurement: gene expression by RNA-seq

Increased expression (100):
- MYH9 (myosin heavy chain 9)
- FLNB (filamin B)
- ENO1 (enolase 1)
- HSP90AB1 (heat shock protein 90 alpha family class B member 1)
- MSN (moesin)
- TPM3 (tropomyosin 3)
- HNRNPA1 (heterogeneous nuclear ribonucleoprotein A1)
- MTSS1 (MTSS I-BAR domain containing 1)
- APLP2 (amyloid beta precursor like protein 2)
- EFHD2 (EF-hand domain family member D2)
- SET (SET nuclear proto-oncogene)
- BNIP3L (BCL2 interacting protein 3 like)
- MCL1 (MCL1 apoptosis regulator, BCL2 family member)
- SULF1 (sulfatase 1)
- SRRM2 (serine/arginine repetitive matrix 2)
- SLK (STE20 like kinase)
- SFTPA2 (surfactant protein A2)
- PGK1 (phosphoglycerate kinase 1)
- CALR (calreticulin)
- EEF2 (eukaryotic translation elongation factor 2)
- PLEC (plectin)
- PDIA6 (protein disulfide isomerase family A member 6)
- ITGA6 (integrin subunit alpha 6)
- SLC2A1 (solute carrier family 2 member 1)
- ASPH (aspartate beta-hydroxylase)
- LDHA (lactate dehydrogenase A)
- RAB6A (RAB6A, member RAS oncogene family)
- LAMC1 (laminin subunit gamma 1)
- RPL3 (ribosomal protein L3)
- CLU (clusterin)
- ANLN (anillin, actin binding protein)
- LUC7L3 (LUC7 like 3 pre-mRNA splicing factor)
- KTN1 (kinectin 1)
- KCNMA1 (potassium calcium-activated channel subfamily M alpha 1)
- RAI14 (retinoic acid induced 14)
- GOLGA4 (golgin A4)
- TOP2A (DNA topoisomerase II alpha)
- KCNK1 (potassium two pore domain channel subfamily K member 1)
- MYO10 (myosin X)
- NDRG1 (N-myc downstream regulated 1)
- HSP90AA1 (heat shock protein 90 alpha family class A member 1)
- SLCO4A1 (solute carrier organic anion transporter family member 4A1)
- PTP4A2 (protein tyrosine phosphatase 4A2)
- RPS12 (ribosomal protein S12)
- NFAT5 (nuclear factor of activated T cells 5)
- HNRNPU (heterogeneous nuclear ribonucleoprotein U)
- ITCH (itchy E3 ubiquitin protein ligase)
- SLC35F3 (solute carrier family 35 member F3)
- MEF2A (myocyte enhancer factor 2A)
- ST3GAL6 (ST3 beta-galactoside alpha-2,3-sialyltransferase 6)
- SPCS2 (signal peptidase complex subunit 2)
- CAP1 (cyclase associated actin cytoskeleton regulatory protein 1)
- MACF1 (microtubule actin crosslinking factor 1)
- NRIP1 (nuclear receptor interacting protein 1)
- CEP250 (centrosomal protein 250)
- HNRNPA2B1 (heterogeneous nuclear ribonucleoprotein A2/B1)
- USP9X (ubiquitin specific peptidase 9 X-linked)
- MAP4K4 (mitogen-activated protein kinase kinase kinase kinase 4)
- SF3B1 (splicing factor 3b subunit 1)
- ANXA11 (annexin A11)
- LUZP1 (leucine zipper protein 1)
- PRRC2C (proline rich coiled-coil 2C)
- NUP58 (nucleoporin 58)
- KRT6A (keratin 6A)
- ZEB1 (zinc finger E-box binding homeobox 1)
- PCDH1 (protocadherin 1)
- LAMC2 (laminin subunit gamma 2)
- HSP90B1 (heat shock protein 90 beta family member 1)
- SMAD3 (SMAD family member 3)
- NAP1L1 (nucleosome assembly protein 1 like 1)
- IVNS1ABP (influenza virus NS1A binding protein)
- HNRNPDL (heterogeneous nuclear ribonucleoprotein D like)
- XPO1 (exportin 1)
- DHFR (dihydrofolate reductase)
- PODXL (podocalyxin like)
- RBM26 (RNA binding motif protein 26)
- KDM6A (lysine demethylase 6A)
- BCAR3 (BCAR3 adaptor protein, NSP family member)
- PALM2AKAP2 (PALM2 and AKAP2 fusion)
- ARGLU1 (arginine and glutamate rich 1)
- DOK5 (docking protein 5)
- YWHAZ (tyrosine 3-monooxygenase/tryptophan 5-monooxygenase activation protein zeta)
- FUT8 (fucosyltransferase 8)
- NPM1 (nucleophosmin 1)
- PDIA3 (protein disulfide isomerase family A member 3)
- SEPTIN9 (septin 9)
- DHRS3 (dehydrogenase/reductase 3)
- EHBP1L1 (EH domain binding protein 1 like 1)
- TNIP1 (TNFAIP3 interacting protein 1)
- SFPQ (splicing factor proline and glutamine rich)
- OGT (O-linked N-acetylglucosamine (GlcNAc) transferase)
- KDM7A (lysine demethylase 7A)
- EIF4G1 (eukaryotic translation initiation factor 4 gamma 1)
- OGA (O-GlcNAcase)
- SRSF5 (serine and arginine rich splicing factor 5)
- ZFC3H1 (zinc finger C3H1-type containing)
- CAPRIN2 (caprin family member 2)
- KMT2E (lysine methyltransferase 2E (inactive))
- BLCAP (BLCAP apoptosis inducing factor)
- IGF2 (insulin like growth factor 2)

Decreased expression (100):
- GAPDH (glyceraldehyde-3-phosphate dehydrogenase)
- CD55 (CD55 molecule (Cromer blood group))
- TIMP3 (TIMP metallopeptidase inhibitor 3)
- TPT1 (tumor protein, translationally-controlled 1)
- AHNAK (AHNAK nucleoprotein)
- EMP1 (epithelial membrane protein 1)
- S100A10 (S100 calcium binding protein A10)
- ANXA2 (annexin A2)
- RPS21 (ribosomal protein S21)
- LMO7 (LIM domain 7)
- RPS6 (ribosomal protein S6)
- HSPA5 (heat shock protein family A (Hsp70) member 5)
- IL1RAPL1 (interleukin 1 receptor accessory protein like 1)
- POTEF (POTE ankyrin domain family member F)
- PDE4D (phosphodiesterase 4D)
- RPS24 (ribosomal protein S24)
- IRF2BP2 (interferon regulatory factor 2 binding protein 2)
- CAV1 (caveolin 1)
- ANXA1 (annexin A1)
- LMNA (lamin A/C)
- ABL2 (ABL proto-oncogene 2, non-receptor tyrosine kinase)
- SEC31A (SEC31 homolog A, COPII component)
- RPLP1 (ribosomal protein lateral stalk subunit P1)
- GNAS (GNAS complex locus)
- SCD (stearoyl-CoA desaturase)
- VDAC1 (voltage dependent anion channel 1)
- PPDPF (pancreatic progenitor cell differentiation and proliferation factor)
- HLA-B (major histocompatibility complex, class I, B)
- NAMPT (nicotinamide phosphoribosyltransferase)
- RPLP2 (ribosomal protein lateral stalk subunit P2)
- ERC2 (ELKS/RAB6-interacting/CAST family member 2)
- PHLDB2 (pleckstrin homology like domain family B member 2)
- OSMR (oncostatin M receptor)
- RPS25 (ribosomal protein S25)
- H1-0 (H1.0 linker histone)
- RPS8 (ribosomal protein S8)
- HLA-E (major histocompatibility complex, class I, E)
- IER3 (immediate early response 3)
- CD44 (CD44 molecule (IN blood group))
- LOC112694756 (uncharaterized LOC112694756)
- MARCKS (myristoylated alanine rich protein kinase C substrate)
- EXT1 (exostosin glycosyltransferase 1)
- PALLD (palladin, cytoskeletal associated protein)
- YWHAB (tyrosine 3-monooxygenase/tryptophan 5-monooxygenase activation protein beta)
- RPL8 (ribosomal protein L8)
- GNB1 (G protein subunit beta 1)
- ITGBL1 (integrin subunit beta like 1)
- SQLE (squalene epoxidase)
- TUBB (tubulin beta class I)
- ARF1 (ARF GTPase 1)
- CAVIN1 (caveolae associated protein 1)
- RPL28 (ribosomal protein L28)
- IFITM3 (interferon induced transmembrane protein 3)
- MBNL2 (muscleblind like splicing regulator 2)
- RPLP0 (ribosomal protein lateral stalk subunit P0)
- KLF5 (KLF transcription factor 5)
- STAU1 (staufen double-stranded RNA binding protein 1)
- RPL27A (ribosomal protein L27a)
- RPS16 (ribosomal protein S16)
- RPS13 (ribosomal protein S13)
- ZNFX1 (zinc finger NFX1-type containing 1)
- RPS23 (ribosomal protein S23)
- IFI16 (interferon gamma inducible protein 16)
- RBM39 (RNA binding motif protein 39)
- COPB1 (coat protein complex I subunit beta 1)
- PTMA (prothymosin alpha)
- DYNLRB1 (dynein light chain roadblock-type 1)
- IARS1 (isoleucyl-tRNA synthetase 1)
- RPL39 (ribosomal protein L39)
- PNRC1 (proline rich nuclear receptor coactivator 1)
- CTNNA1 (catenin alpha 1)
- PTPN14 (protein tyrosine phosphatase non-receptor type 14)
- ACTG1 (actin gamma 1)
- MTDH (metadherin)
- TRIO (trio Rho guanine nucleotide exchange factor)
- EZR (ezrin)
- ALCAM (activated leukocyte cell adhesion molecule)
- CALU (calumenin)
- NFATC2 (nuclear factor of activated T cells 2)
- NRG1 (neuregulin 1)
- RPS5 (ribosomal protein S5)
- FOXP1 (forkhead box P1)
- RPS11 (ribosomal protein S11)
- UBC (ubiquitin C)
- ALDH3A1 (aldehyde dehydrogenase 3 family member A1)
- ADIRF (adipogenesis regulatory factor)
- SLC25A37 (solute carrier family 25 member 37)
- JMJD1C (jumonji domain containing 1C)
- WSB1 (WD repeat and SOCS box containing 1)
- TMSB10 (thymosin beta 10)
- MECOM (MDS1 and EVI1 complex locus)
- SLC12A2 (solute carrier family 12 member 2)
- CCNI (cyclin I)
- EFNB2 (ephrin B2)
- ASTN2 (astrotactin 2)
- IGFBP4 (insulin like growth factor binding protein 4)
- TRPC4AP (transient receptor potential cation channel subfamily C member 4 associated protein)
- RPL37 (ribosomal protein L37)
- CD99 (CD99 molecule (Xg blood group))
- RPL34 (ribosomal protein L34)
